Organism: Homo sapiens
Source: Harmonizome dataset NIBR DRUG-seq U2OS MoA Box Gene Expression Profiles
Set type: drug perturbation
Association: gene-drug perturbation associations by differential expression of gene following drug perturbation
Measurement: gene expression by RNA-seq

Increased expression (11):
DNAJA1, LGALS3BP, PACSIN1, THOC6, RPL26, RPS15A, UBA1, S100A2, ANXA2, S100A6, COX7C

Decreased expression (2):
DHRS2, BNIP3

Gene list: BD-94-KU93_10uM
Dose=10uM, Pulmonary surfactant;lysosomal exocytosis targeting GBA (Novartis)
